Set: CRCGN011_HEPG2_24H:N04
Species: Homo sapiens
Database: Harmonizome dataset Carcinogenome Chemical Perturbation Carcinogenicity Signatures
Description: furan 4.75 um perturbation at 24 h in HEPG2 (Carcinogenome)
Set type: small molecule perturbation
Association: gene-small molecule perturbation associations by differential expression of gene following small molecule perturbation
Measurement: gene expression by L1000 assay

Increased expression (1000):
IL1B, MAMLD1, HLA-DMA, ETV1, PTGS2, CXCL2, TGFB3, BCL7B, TIAM1, TREM1, ABCC5, E2F2, GNAI1, KIT, PRKCD, EGF, TATDN2, C2CD2, PTK2B, CSK, CAPN1, CARMIL1, CIAO3, SH3BP5, PAX8,
KCNK1, CASK, MYLK, TRHR, KCNJ1, CASP2, CLCNKA, NFKBIE, MAP7, AMHR2, NUDT9, CBR3, NFKB2, RFPL2, CLCNKB, CACNG2, CASP10, GPR3, CBL, OXCT1, POM121L2, PELI1, PRRX1, FOXN1, FRAS1,
RCVRN, TSC22D3, CHRNB2, GJA8, NR1H2, SPTLC2, PRAMEF26, TACR3, UMOD, PROP1, CAMKV, APOBEC2, CASR, RGSL1, CCDC87, SLC16A6, OR10H3, SLC22A13, TET3, INO80D, MAP3K10, CD40LG, OR1D2, CRB1, MUC1,
AMOT, BTNL2, RALYL, OR1A1, PGLYRP4, SLC22A14, TEX28, OCRL, CDKL2, MRLN, GDF3, TNFSF8, SIRT3, GJB4, AQP2, TREML2, KANSL3, GLI2, B4GALNT1, CHRNA6, GPR52, PRKAB1, DRD5, LMTK2, ERCC4,
RPH3A, SV2B, ADAM28, APOL5, CABP5, OR2C1, COL4A4, BICC1, PFKFB1, TBP, CTNNA3, IL1RAPL2, NEUROD4, CRYGA, LGI2, OR2H1, PLD2, IL36A, GLRA2, CHRM5, LILRA5, FGF16, ADAM20, TNFRSF6B, PLEKHG5,
RGL4, USP29, OR1G1, GPX5, FOXH1, PLXDC1, FSHR, IFNA21, PIK3R5, ARR3, SLC6A5, TSSK1B, GRK1, EEF1AKMT4-ECE2, EMX1, TFCP2L1, TAS2R3, HTR3B, CEACAM4, LHX1, MAPK8, MYOZ3, CCDC177, KIF5A, SCN2A,
OR1E2, LIM2, THBS4, HHLA1, KRT85, TGM3, DEPTOR, PRRG3, LOC107987462, GATA1, TEC, GPR31, GRIA4, KCNC1, CHRNA2, PRKCQ, CPA4, LOC102725023, FCRLB, GPRC5D, TOM1L2, GNAT2, TUBA8, DRC4, KCNAB3,
CHRM2, DIPK2B, NEUROD2, HTR1A, SPTBN2, FRMD1, TLR4, TEX13B, ASH1L, SLC5A7, ITGAX, SPTBN5, EDAR, COL11A1, IKBKG, TIRAP, KRT38, EPHB2, GUCA1B, ZIM2, KHDRBS2, OPRPN, TRPV5, KCNJ15, CDH20,
CCDC28A, LUZP4, ANGPT4, GABRG2, SYT2, OR5I1, FGF23, GCNT4, OCM2, SPINT4, SLC22A11, OR2S2, TSHZ2, OR10C1, ABCD1, VCAN, TTC21B, COG4, DTNB, SMARCB1, GJC2, HCRT, RAX, RHOBTB2, GFRA4,
NOCT, SH2D3C, UNC5B, ZFP91, DRP2, RFPL3, ATP10A, TRAM2, UCN, SMAGP, DUSP21, SLC1A6, KCNJ10, SH3BP2, ERN1, P2RY4, SNAP25, ADAM11, KCNA1, ASIC4, TPSD1, PRDM1, RAB3D, MROH7, SEMA7A,
NPHS2, IHH, AANAT, SCTR, IL6, GRIP2, NSDHL, CCKAR, BMP15, SPMAP2, S1PR4, DOK2, RNF122, BUB1B-PAK6, CIITA, AQP1, ACRV1, CETN1, UNC119, KCNK7, PTPRT, PEAK1, OPCML, MC5R, CCDC57,
CCNP, CLDN17, ADPRH, AQP6, SAMD4B, GTF3C5, NTNG2, FAT2, LINC02854, SLC6A7, TSPO2, CIBAR1, CDON, CBR1, BRINP1, SOX21, OPRK1, KITLG, REM1, RRH, KLHL35, PRH1-TAS2R14, ASCL3, LOC102724652, ZCWPW1,
CRHR2, SLC17A1, OVOL1, KRTAP2-3, GPER1, SP4, HTR1B, PARD6B, LRCH1, THRB, GALNT8, SAP25, HLA-DOB, SHC3, HEYL, SLC13A4, OR10J1, BRAF, TDRD12, NHLH1, VENTX, GRM2, SCN10A, HCN4, AP1B1,
ADAM21, SLC5A2, ADM2, NT5M, HOXC8, ITGA9, SPON1, NRL, JADE2, AVPR1B, CEP85, KRT34, KCNA2, PPP1R17, CCR8, NEU3, TRPM8, C1QTNF3, MMP24, SLC12A1, DOK3, SLC8B1, PRDM5, PVALB, AGTR2,
GPATCH8, CAMK1G, GJA9, LRRTM2, OR1A2, KIR3DL1, SYN1, MTMR3, SHOX, PCDHGA9, TAS2R13, IFNA10, PPIL2, CCN4, IFNB1, IL13, PCDHB1, BMP3, KCNH4, PDYN, DNAAF8, GAD2, NOD1, ZNF862, TLR6,
DCN, OVOL3, SEMA4A, COLQ, ABHD11, MAB21L4, OR12D3, OR7A5, ALX4, IRF5, TRIM25, DRD2, NPY4R2, HDAC11, BTG2, CD33, IFNA7, GRIK3, HLA-DMB, DNMT3A, CAMK2B, ATP12A, CYTH4, NXPH3, SLC24A4,
PCDHGA3, RFX3, KRT83, PRKCE, GRM6, TAS2R4, PRB4, CTSO, HSPA1L, CHRM4, AIRE, NTM, CCIN, SLC7A4, CLEC7A, CATSPERG, CFAP74, EDA2R, BEST2, HTR1F, GPR173, GRPR, LGALS13, TRPM3, NPBWR2,
UBE2A, DNM1L, ZNF221, DMBT1, CILP, LRRN2, MAP3K19, BTN1A1, HLA-DOA, SLC66A3, GAK, POU6F1, SLC12A3, IL24, ZNF343, PAPPA2, FGF4, GABRA1, PRKN, BMP10, ADAMTS9, CHODL, OR3A1, TBL2, KSR1,
CBX2, COL15A1, WDR91, LGALS7B, ING4, PLXNA1, TRPC3, ADAM30, IL25, NR6A1, RASA4B, HBB, SLC35C1, KRT75, BTG4, H2AP, IL21, SLC22A2, ZBTB7B, SPIN2A, FLRT3, GML, RLBP1, KLHL11, TBR1,
GNG13, ADAMTSL4, GRIN2B, FOXRED2, TAS2R7, LOC128966601, ATP6V0A4, DNAH2, DENND1C, DAO, NTN1, APBA1, ZNF132, PNMA3, TRPM6, CCKBR, NLRP1, GJD3, RNASE12, ADGRB1, STRA6, TAAR2, PSG11, INPP5K, LGALS14,
ARHGAP4, FUT6, GPR50, FSCN3, CAV3, SCN8A, LYL1, CRYBA4, CHRNB3, MFAP4, STAP1, CST2, TYW1, SNX2, DNMT3L, FNDC11, GUCY2F, HOXB8, NTRK3, OSBP2, RBPJL, ZNF507, FASTKD5, P2RX6, OR7A17,
UBQLN3, SMCP, TBCEL, LARP7, PRLH, TMEM151B, ST7L, ZNF154, SYNJ1, PML, ADAMTS12, PTPRG, SLC11A1, PRKACG, NRXN1, RPS6KC1, DNAAF3, VWA7, ROS1, ARHGAP24, SEZ6L, DLEC1, SQOR, TAS2R1, STIM1,
HS6ST1, KRT37, MCHR1, TCP10L, TP73, ANTXR1, UCP3, PXDNL, GJD2, ANGPTL2, SLC6A4, KCNC4, NCR2, PDE1A, NPFF, RCC1L, DSCAM, TAFAZZIN, RABGEF1, PRKAR1B, PPIL6, SLC14A2, ACVR2B, COL14A1, BUD23,
MTNR1A, ABTB2, KIR2DS4, ADD2, ACKR1, OR1E1, G6PC2, PTGER1, BICDL1, GEMIN7, GP6, SSTR4, TBL1Y, OPN1SW, KCNJ6, SLC2A4, NALF2, GRIN2A, SLC6A9, NFATC1, MS4A5, GSTT4, CLDN14, SIGLEC15, KRTAP5-3,
SPTB, ATG10, MTMR10, TXNIP, NIPAL2, SLC35F5, ODAD2, PMFBP1, GFPT2, GNB3, RARG, LIPE, RPAP1, DUSP9, P2RX2, GPR21, EVC, MBTPS2, ITGBL1, SERPINE1, CA5B, SCNN1B, SYF2, NLRP3, NDOR1,
RIPOR1, ACADL, ADH7, VDR, ZP2, PLEKHG6, P2RY6, IQSEC3, DOC2B, NPVF, HROB, SPATA31A3, TMEM41B, STMN2, CCT8L2, TMBIM1, DOCK5, ARHGEF38, SLC5A5, HSPA6, CPTP, CPZ, EXTL1, SLC22A8, CD55,
CRYBB3, ADGRG3, WNT7A, ZNF835, PDE1B, NSG2, OR12D2, KCND1, PDE6G, TESPA1, OR10H2, SH2B2, AFF2, CCL16, GALR3, KIR3DL3, LMF2, GPR132, ADAM19, PARP1, SLC6A12, CD300C, RHBG, OTOR, FGF6,
KCNQ3, CTXND1, COL4A3, RIMS1, TSPAN32, HAVCR1, ARHGEF12, HECW1, ZNF384, OR52A1, MYO3A, PRR14L, RSPH6A, KIAA0040, TPST1, KRT32, FZD7, IL5RA, ADAM7, ABCA4, PCDHGA1, NEURL1, EML2, LPIN1, IL9,
FOXE3, EFR3B, HLA-DQB2, EBF2, CELF3, DNASE1, AIPL1, MTA2, CEND1, RASL12, LRRC15, CRTC1, FANCC, NPAP1, OR7C2, PDGFRB, EDA, HSPB7, GRIK4, RASGRF1, KRT35, JCAD, CBLN1, DRC11, KRT33B,
FGF14, RPGRIP1, ADAM29, ATP6V1G2, MPL, ODF1, ARHGEF15, CNGB3, DEFB126, DISC1, FNDC8, TULP1, DRD4, BRS3, ADGRE3, GPATCH3, PITPNM3, SRY, ACTL8, CYLC2, ADA2, MAGEC3, KCNE2, SLC8A1, CFAP410,
KIR2DL4, EFCC1, MCPH1, GHRH, PTGIR, CUBN, OCA2, TMLHE, KRTAP5-2, SSTR1, TUB, GRIN2C, GPRIN2, PDHA2, CER1, GABRB2, KIR2DL5A, FOXI1, DDX11, KCNJ9, HPGDS, CNTFR, KCNH8, TSBP1, PRAMEF12,
SIM2, FOLR2, NKAIN1, PAX2, KCNB2, GRHL2, TOP6BL, HOXB9, KLF15, ECEL1, CACNB4, LUM, SASH3, KCNIP1, GJA5, FKBP5, LILRB5, LMO3, DNAAF1, PLCB2, AQP7, GABRA6, GLP2R, GNRH2, SMOX,
DUOX2, MC1R, ZNF592, RSPH10B2, THY1, MXD1, PYHIN1, COL10A1, RTEL1, CCNG2, CCDC70, OSMR, SOCS1, CSF3R, PADI1, KLHL9, CHD9NB, FAM53B, GABRR2, B3GALT5, ALS2CL, NOX3, SLC6A6, PLSCR2, MERTK,
AGPAT3, PREX2, SCN1B, ANKFY1, FMNL1, CFI, PRDM11, GNGT2, GOLGA6B, NCR1, SLC12A5, GPR75, ZNF235, SYNGR4, GABRR1, SLC39A2, SFTPC, KLHL29, TMPRSS11D, HERC3, NDST1, FOXP3, MC2R, WNT10B, RNF146,
TTC22, GFM1, FFAR3, WNT2, PLA2G3, ACTL6B, ACR, EPB41, KIF13A, NELFA, GFRA2, MMP27, IRAG2, CXCR1, GRIN2D, ANKRD34C, STARD8, SLC28A3, UIMC1, ITGB6, DUOX1, GMEB1, DCAF1, CLIC2, OR11A1,
NPRL3, CNGB1, ACVR1B, SIM1, IL9R, ACP2, CTAGE1, PACS1, ATXN3L, HNF1B, SLC35F6, TRPV4, RPL3L, SLC12A6, KCTD20, ECHDC1, KIR2DS2, PPP1R2, GPATCH2L, CHRND, BCAN, CDY1, DCC, MYOZ1, IL19,
TEX13A, SPAG7, BPY2B, OPRM1, CHST5, MCC, IFNA16, UCP2, TIMP3, RIN3, CACNG1, BSN, GET1, WNT11, GPR12, GABRQ, PRB2, ZNF821, DAND5, BRSK2, CLCN6, CD209, LRRC3, PAX9, CYSLTR2,
IL16, PTDSS2, SIRT6, CDC42EP2, HCFC1, PRAMEF13, MPZL2, PKLR, PRRG2, PDE4C, PDE11A, MOB3B, CTRL, POU6F2, FBXW10B, GDF9, PIK3IP1, ZNF335, OMP, SERHL2, ATP6V1H, FBN1, IL4, TNFSF11, ETV6,
SPRR3, TULP2, E2F4, PRRX2, ASIC1, PTGIS, ATF7, ATP6V1D, TAS2R16, IL1R1, BRME1, KCNA10, VEGFD, LRRC61, OXT, PCDHA9, KCNE1, SPRING1, CCL1, TPK1, GNAT3, PCDHA6, CLCN1, ATP2A3, OR2B6,
CNTN2, MPPE1, SLCO2A1, SLC34A1, ASB7, TRPC6, IFNA13, TEX261, PRDM16, FRMPD4, PRLR, HTR4, DEF6, TBC1D19, MFGE8, CHRNA3, IFNW1, FBLN2, XPO7, TBC1D2, H4C7, CPLANE2, SLIT2, OAZ2, USP2

Decreased expression (961):
YTHDF1, THAP11, CDC25B, HSD17B11, POLR2I, AKR7A2, FIS1, PECR, PGAM4, MRPS16, ITGAE, CCNB1, PUF60, TCFL5, BLMH, ADI1, DNAJC15, FABP5, SLC35F2, MXRA7, GRWD1, PCNA, TBCB, JMJD6, MCM3,
GID8, GTPBP8, SUV39H1, HERC6, TM9SF3, LOC124907782, AURKB, SCRIB, HSD17B10, UBE3C, TBC1D31, TLE1, MICAL1, GNA11, FCHO1, CAB39, TMEM147, AMPD2, MRGBP, CEBPB, ABCE1, VDAC1, NPDC1, P4HA1, TYROBP,
HIKESHI, SPCS1, STX8, KIF14, TNPO1, ZNF146, AKR7A3, ITFG1, GOLGA8F, ZFP30, CTNND1, ABCA5, MACF1, GSTM2, NABP2, RPIA, MYH9, STK25, BDH1, SLC25A32, FKBP14, COX17, NME3, TMEM184B, CMC2,
BOP1, EXOSC8, HYOU1, NKG7, APMAP, SPEG, DYNLT3, RNASEH2A, NHP2, CAPNS1, CDPF1, SKIC2, TFRC, AURKA, CTSG, KLHL21, ZNF571, ABCF3, MLC1, GZMA, CHI3L2, PSENEN, ASCC3, SSR4, TAF1D,
ZNF302, SELENOW, UCK2, DDX46, OBI1, GOLGA8N, FAM50B, DYNC2H1, BTAF1, PSMF1, PEBP1, EED, DVL1, IL21R, KIF2C, RAB38, EIF4B, SDHAF1, PLCB3, NUBPL, PTEN, EVL, SYNE2, INHBE, NDUFS5,
MS4A3, FAT1, GNL3, VAPB, DSE, HSPE1, RSBN1, PHLPP1, NOL11, HSPA5, MYLIP, DBNDD2, ZNF580, MMS19, PLEKHA1, GOLGA8A, INTS8, CHMP2A, RPL36AL, TMEM258, FOXK2, LGALS1, AHCY, PRPSAP1, SMURF2,
CTSW, TYW2, SUCLG2, ECHDC2, NOC3L, TRIM13, CCDC106, RBM12B, TIMM9, SACS, FUT1, KIF2A, NT5DC2, MRTO4, RBM6, GPR137B, NOP53, KDELR2, IMPDH2, STX16, STAP2, PARP8, ATP13A2, RNF19A, VPS28,
ESD, CDC20, COX8A, CRY1, TAX1BP3, CENPI, PRPF3, FUBP3, CEP55, NETO2, SAE1, GRPEL1, PFN1, ATIC, ZCCHC2, EIF4G3, COX6B1, POLR1D, NDUFS7, GZMH, C5, IL32, PCGF2, ANAPC10, POLR2G,
ZNF7, CHMP4B, DDX42, CENPA, MACROD1, INTS6, RPN1, UBA52, LRFN3, ST3GAL5, CARS2, RABAC1, GLRX2, TMED7, GLT8D1, PLPP2, UBL5, TIMM8A, SEC61G, CEBPA, ALOX5AP, NEMF, VKORC1, COL21A1, MYO10,
ZNF16, FCER1G, TDRD7, ENO2, PTPN6, SNRPF, SOX12, RBM42, ZNF184, PALS2, ICE1, SKA1, STIL, TOMM34, PNPO, MIS12, MPST, TPP2, JUN, CIRBP, NTHL1, NOP16, USP48, RBL1, PXMP2,
EIF3G, RNF139, ANAPC1, YARS1, VEGFB, DGKH, DDOST, ELAPOR1, PDCD5, TIMM13, ENDOG, FTO, B4GALT5, POGLUT1, UQCRQ, EDF1, CGB8, TASP1, PLK2, NFIL3, CLEC2D, TUBA4A, QSOX1, CKLF-CMTM1, PPP3CB,
STC2, PROCR, DSTN, LRRC14, LSM14A, RWDD3, GALE, PFAS, MMP8, GRN, CCDC22, AKAP8, HBEGF, MST1R, GPAA1, C1QA, PFKP, KIF1A, ZNF432, CHST11, SSTR5, ADSL, NCBP3, TUFM, PPRC1,
COPS6, CHEK1, NHLRC2, FARSA, DLGAP5, NSG1, PSTPIP2, SMC5, PDZD8, CSE1L, RAB8A, ACTN1, APLP1, GSDMD, IRS2, DSCC1, MSRB1, BRIX1, SHMT2, PRR13, ARCN1, SLC39A4, PTGES3, APRT, GCDH,
LYRM2, MVP, SHQ1, PTGDS, CST7, CEP63, RETN, INTS3, RLF, RGS1, RABGGTB, GOLGA4, VPS8, GABARAPL2, FAH, SART3, KCNN2, DGAT1, TMSB4X, TUBD1, RUNX3, ZFAND1, WDCP, COTL1, SEMA3B,
TRMT1L, CEP83, RPL36, OSBPL1A, USP36, BNIP3L, HCFC2, HEATR3, H2AC19, CLEC11A, NDUFB8, COPS7B, XRCC6, RNF130, JOSD1, BCS1L, FBXO46, PINLYP, HPS4, NDUFA3, NMRK2, SFXN1, POLR2D, ZNF32, BLVRA,
LGMN, TAF2, UFC1, ARHGAP10, CFAP20, MYC, GNA12, POLG2, OBP2B, CENPB, KIF4A, MARCHF8, OXLD1, FXN, TMEM184C, CIB1, TM9SF2, IST1, CLK4, ZNRF2, CCL8, ZNF574, SERTAD3, RNASE7, ENY2,
LIN37, TOMM40, ISG15, COPG1, ACTN4, GOLGB1, PSMA5, PON3, LYRM4, ADORA2B, VEGFA, VCPKMT, PLEKHA5, NELFE, PPP1R16B, CSTF1, ADISSP, RPL35, ARGLU1, KLHDC4, CHP2, HAMP, SAP30BP, APH1A, RNF114,
CDR2L, PIGT, IMPA1, FAM216A, NXPE3, AUNIP, MTHFD1, GPATCH1, PHF11, MRPS11, TRAP1, ZNF518A, PAGR1, RPS21, SLC52A2, ACOX1, ZNF112, PHF2, PELO, BZW2, NUP155, LONP2, CEACAM8, BTBD2, MARCHF3,
PARK7, GNG10, B9D1, LETMD1, PSMC5, S100P, CLPB, TRMT112, TRAPPC4, TMEM59, HCK, RBM15B, SLC27A5, FBL, SHOC2, TFPT, DDTL, ELOVL4, NDUFAF3, NUCKS1, VOPP1, BMS1, EIF2S3, SPAG4, DNAAF5,
FCGBP, SLC46A3, POLH, THADA, RHOT1, RTN3, MLPH, VPS13A, SLC39A14, RSRP1, RGS9BP, UBA2, ATP9A, CD160, CARD9, NIP7, GSDME, SUN1, FBXL6, BUB3, SLC38A6, CELF2, PRPF39, PANK4, TXNDC5,
SAMM50, CTSF, TM6SF1, ADO, OTUD3, KIF23, MRPS7, ARL6IP5, TRIM36, PIGN, PPP1CC, FTH1, L2HGDH, DECR1, PUS1, CUTA, PBX3, MAPK6, ANKRD46, SUSD5, ERI2, EEF1AKMT3, CD5L, PCK2, FAM50A,
POLR3G, NDRG4, G3BP1, DDX50, GPR65, SOX9, AKR1A1, MICALL2, ZNF91, BCHE, ZNF573, CYP2C8, CLIP4, EIF3H, RBFA, GAA, LHPP, LOC127933115, RWDD2A, FRAT1, BNIP2, PARG, SKIC8, ELP5, CHMP6,
KDM3A, EIF3K, DDX41, UCKL1, SRSF2, PSMD8, PEX11A, TEAD1, ZBED8, NXT1, SKIC3, KIAA0930, EPB41L4B, TBL3, GRAMD1C, EEF1A2, GGH, GCC2, DIXDC1, ATP5MJ, R3HDM2, NUDCD3, CAPZB, PDLIM1, SLC23A1,
BST2, PIPOX, ZBTB48, ETFB, NADSYN1, HSPA9, UQCR10, SMARCD2, RAD50, TRIB1, PCDH9, SLF2, SMIM7, PGCKA1, AP3S1, AZU1, PLOD1, NDUFA7, PRPF6, SUPT16H, SPRY2, AGAP1, ACADVL, UQCR11, DTYMK,
ARMCX6, P4HTM, CEBPG, POLI, NDUFA1, ESYT1, HERC5, EHHADH, SSR1, SFXN3, MRPL33, PPDPF, ZNF559-ZNF177, NUDT15, TRAPPC2L, PLA2G12A, HJURP, FAAP100, BIK, SEC24C, RNF167, TNFRSF14, MAFF, ERLIN1, FLCN,
ZNF787, HNRNPC, DEFA4, LPP, CYB5A, SDC4, AEN, LAMTOR5, HSD17B2, ANKRD27, CCT7, APPL1, OGFOD3, DNAAF2, ATP11B, PWWP3A, ATG2A, GADD45GIP1, AKAP12, LAS1L, RPS6KB1, IFRD2, ANG, GCFC2, ZFP36,
GALNT15, POMGNT1, HOMER1, PSME2, NKX2-2, TM2D3, NCKIPSD, GINS1, NGRN, KCTD5, RAB33A, CLPP, ACOD1, MPHOSPH8, QTRT1, FAM8A1, SHARPIN, ELOF1, TOB1, E2F8, HDAC1, ZNF322, IPO4, PDCL3, GMEB2,
RAP1GAP, GMPPA, RYR1, IGF2BP3, BMP5, PYCARD, EIF4EBP3, NME1, PWP1, LYSET, CCDC86, TMEM135, RANGRF, MAGEA11, ID2, ENDOD1, CTPS1, BICRAL, NAE1, CDKN3, VPS51, LONP1, RBKS, TMEM254, INSR,
SMYD3, EIF3CL, ZMAT3, CDKN2AIP, ZNHIT6, PTPRE, LYRM1, CENPE, CDC42SE1, MAPRE1, CTSA, SREK1IP1, TTC33, NUP85, PLTP, TUBG1, RAP2A, TSPOAP1, TPM2, SAMSN1, SNX6, ACADSB, THOC1, EIF2D, IGFBP3,
CNOT9, UGCG, RAB33B, ZFYVE16, IFI27, NDC1, SS18L2, KLHL7, PARN, MAST4, MYL9, SPATA2L, NR2F2, ISL1, GYG1, AMZ2, KRT8, IQGAP2, GLIPR1, COPS7A, NPTX2, GALNT1, METRN, NDUFS4, MANF,
GOSR1, EPHB4, TRIAP1, CDC42BPA, CRABP1, FJX1, IER5, MRPS27, BIRC2, KIF18A, FGB, MTERF3, PDCL, COX15, EDEM1, ATMIN, SMAD7, ATP5PD, SLPI, TOMM6, GNG5, GSK3B, SPATA20, TMPRSS3, IFNG,
BPI, USP1, EIF6, ENTR1, ZNF557, STN1, TENT5C, KANSL1, AGPAT5, SLC12A2, ANKEF1, ZDHHC4, LTBP4, WAPL, FKBP1A, NME6, RNF138, TPD52L2, ID1, TSEN2, WSB1, AXIN1, UPP1, LPCAT1, CYP4F3,
ZNF813, ALCAM, ARFIP2, TPST2, ATP1B1, SLC25A16, HEATR6, DENND1A, EFHC1, TMEM45A, DAD1, HAUS6, WDR83OS, ATOX1, CDCA4, DGKD, DNAJB2, FRAT2, HADHA, ZGPAT, ELOVL6, UBL3, COCH, HTRA1, DPY19L1,
HIF1AN, KIF5B, PIGV, DHRS3, VPS45, SEC24A, SPATA7, KPNA2, NUP153, TCEAL2, PSMA7, TEX2, PRR15L, PGK1, FKBP9, LOC124900388, CHD1, ZBTB11, INTS13, ACTMAP, SPINT2, ALG8, ASXL1, NT5C, KDR,
ARID5A, MAGED4B, XRCC1, POP5, CUTC, PBX1, RPS26, TWNK, ESM1, TAGLN2, CNIH1, CDC42BPB, TTYH1, PTPN22, SH2B3, LSM4, WDR18, SEC22A, PRAF2, ERCC1, DCAF10, RETREG2, FAM174C, SLC44A1, CDC42,
POLR2J3, UBE2V1, TOX3, NRBF2, STAT3, RBM39, SMPD4, XPO4, PPT1, SEPHS2, EIF3I, TTI1, UBE2M, SLC30A5, ZNF562, SELENBP1, NDEL1, FGGY, ATP6V0C, TMEM106C, AHNAK2, CCNA1, HNRNPA0, OPA3, HNMT,
ADRB2, HDGFL3, MID1IP1, TSPAN6, PTGFR, USP6NL, ZBTB14, CTSH, TLN1, RABEPK, MTMR6, CLIP2, ERO1A, ZNF696, P2RX5, ID3, NXT2, VIM, FGL1, SCPEP1, ABCC10, SPCS3, STOML2, ZNF133, HMG20A,
SNX5, ZPR1, LRRC47, FKBP11, CYP20A1, LSM8, LOC107986346, TOR1AIP1, DNAJB9, MYBL2, SQSTM1, VSIG2, CORO1C, CD3D, FSHB, LEPROTL1, JTB, DNAJC5, FBXW4, RIOX1, KRT23, HLA-G, KBTBD11, YIPF5, SPPL2A,
RABEP1, MICALL1, PPID, LUC7L3, POU3F2, GCNT1, POLD3, MSL2, PLEKHB1, UBR5, IFI35
